# BRD-K12184916_NVP-BEZ235_PC3_24_h_0.04_um

Organism: Homo sapiens
Source: Harmonizome dataset LINCS L1000 CMAP Signatures of Differentially Expressed Genes for Small Molecules
Set type: small molecule perturbation
Association: gene-small molecule associations by differential expression of gene following small molecule perturbation
Measurement: gene expression by L1000 assay

Increased expression (130):
- EPCAM (epithelial cell adhesion molecule)
- BEX4 (brain expressed X-linked 4)
- KRT19 (keratin 19)
- AMOTL2 (angiomotin like 2)
- ST6GALNAC2 (ST6 N-acetylgalactosaminide alpha-2,6-sialyltransferase 2)
- MYL9 (myosin light chain 9)
- GDF15 (growth differentiation factor 15)
- ME3 (malic enzyme 3)
- HLA-B (major histocompatibility complex, class I, B)
- PTPRO (protein tyrosine phosphatase receptor type O)
- MAFF (MAF bZIP transcription factor F)
- NPR1 (natriuretic peptide receptor 1)
- PPP1R15A (protein phosphatase 1 regulatory subunit 15A)
- SIRT3 (sirtuin 3)
- TPM2 (tropomyosin 2)
- F2RL1 (F2R like trypsin receptor 1)
- GPX4 (glutathione peroxidase 4)
- THBS2 (thrombospondin 2)
- SPINK4 (serine peptidase inhibitor Kazal type 4)
- CLIC5 (CLIC family member 5)
- PNRC1 (proline rich nuclear receptor coactivator 1)
- ANXA3 (annexin A3)
- TIMP3 (TIMP metallopeptidase inhibitor 3)
- HBP1 (HMG-box transcription factor 1)
- ORAI3 (ORAI calcium release-activated calcium modulator 3)
- TFF1 (trefoil factor 1)
- SLC38A2 (solute carrier family 38 member 2)
- DAB2 (DAB adaptor protein 2)
- ATP9A (ATPase phospholipid transporting 9A)
- TFAP2A (transcription factor AP-2 alpha)
- OLR1 (oxidized low density lipoprotein receptor 1)
- EMX2 (empty spiracles homeobox 2)
- TCEAL9 (transcription elongation factor A like 9)
- THBS1 (thrombospondin 1)
- MXRA7 (matrix remodeling associated 7)
- CTSD (cathepsin D)
- PYCARD (PYD and CARD domain containing)
- CTSF (cathepsin F)
- DHRS3 (dehydrogenase/reductase 3)
- DNAJC12 (DnaJ heat shock protein family (Hsp40) member C12)
- TFPI2 (tissue factor pathway inhibitor 2)
- SLC25A6 (solute carrier family 25 member 6)
- NPEPL1 (aminopeptidase like 1)
- SPTLC2 (serine palmitoyltransferase long chain base subunit 2)
- WDR45 (WD repeat domain 45)
- PERP (p53 apoptosis effector related to PMP22)
- IFI6 (interferon alpha inducible protein 6)
- CEACAM6 (CEA cell adhesion molecule 6)
- PTX3 (pentraxin 3)
- H2AC25 (H2A clustered histone 25)
- SRSF6 (serine and arginine rich splicing factor 6)
- TACSTD2 (tumor associated calcium signal transducer 2)
- ETHE1 (ETHE1 persulfide dioxygenase)
- CD55 (CD55 molecule (Cromer blood group))
- IRS2 (insulin receptor substrate 2)
- DUSP4 (dual specificity phosphatase 4)
- PDGFD (platelet derived growth factor D)
- BEX1 (brain expressed X-linked 1)
- TIMP2 (TIMP metallopeptidase inhibitor 2)
- TPP1 (tripeptidyl peptidase 1)
- CCN2 (cellular communication network factor 2)
- LAMA3 (laminin subunit alpha 3)
- SST (somatostatin)
- SELENOP (selenoprotein P)
- SPP1 (secreted phosphoprotein 1)
- GPNMB (glycoprotein nmb)
- CD99 (CD99 molecule (Xg blood group))
- POLD4 (DNA polymerase delta 4, accessory subunit)
- CTSA (cathepsin A)
- LXN (latexin)
- MVP (major vault protein)
- CIRBP (cold inducible RNA binding protein)
- ANXA4 (annexin A4)
- TGFBR3 (transforming growth factor beta receptor 3)
- PRSS23 (serine protease 23)
- HGSNAT (heparan-alpha-glucosaminide N-acetyltransferase)
- VAT1 (vesicle amine transport 1)
- S100P (S100 calcium binding protein P)
- CD81 (CD81 molecule)
- ID4 (inhibitor of DNA binding 4)
- CHI3L1 (chitinase 3 like 1)
- OGT (O-linked N-acetylglucosamine (GlcNAc) transferase)
- NPDC1 (neural proliferation, differentiation and control 1)
- AKR7A2 (aldo-keto reductase family 7 member A2)
- DSP (desmoplakin)
- SERPINB1 (serpin family B member 1)
- ERBB2 (erb-b2 receptor tyrosine kinase 2)
- MFAP5 (microfibril associated protein 5)
- SQSTM1 (sequestosome 1)
- SLC67A1 (solute carrier family 67 member 1)
- PGLS (6-phosphogluconolactonase)
- IGBP1 (immunoglobulin binding protein 1)
- DEFB1 (defensin beta 1)
- HLA-E (major histocompatibility complex, class I, E)
- KLHL24 (kelch like family member 24)
- LAPTM5 (lysosomal protein transmembrane 5)
- LCN2 (lipocalin 2)
- KRT18 (keratin 18)
- OPTN (optineurin)
- BHLHE41 (basic helix-loop-helix family member e41)
- P2RX4 (purinergic receptor P2X 4)
- HEBP2 (heme binding protein 2)
- MAP7 (microtubule associated protein 7)
- LGALS4 (galectin 4)
- PROM1 (prominin 1)
- SLC1A1 (solute carrier family 1 member 1)
- SNHG32 (small nucleolar RNA host gene 32)
- TSPAN1 (tetraspanin 1)
- PDK4 (pyruvate dehydrogenase kinase 4)
- 1060P11.3
- TM4SF1 (transmembrane 4 L six family member 1)
- KLF6 (KLF transcription factor 6)
- HSD17B11 (hydroxysteroid 17-beta dehydrogenase 11)
- DUSP1 (dual specificity phosphatase 1)
- SAT1 (spermidine/spermine N1-acetyltransferase 1)
- RBKS (ribokinase)
- GAB2 (GRB2 associated binding protein 2)
- TSPAN31 (tetraspanin 31)
- PTGS2 (prostaglandin-endoperoxide synthase 2)
- GNA15 (G protein subunit alpha 15)
- PCM1 (pericentriolar material 1)
- IDS (iduronate 2-sulfatase)
- MGAT4B (alpha-1,3-mannosyl-glycoprotein 4-beta-N-acetylglucosaminyltransferase B)
- EGFR (epidermal growth factor receptor)
- CDKN1B (cyclin dependent kinase inhibitor 1B)
- NOP53 (NOP53 ribosome biogenesis factor)
- H2AC6 (H2A clustered histone 6)
- DALRD3 (DALR anticodon binding domain containing 3)
- PRUNE2 (prune homolog 2 with BCH domain)
- EIF3F (eukaryotic translation initiation factor 3 subunit F)

Decreased expression (90):
- ACAT2 (acetyl-CoA acetyltransferase 2)
- ANP32E (acidic nuclear phosphoprotein 32 family member E)
- ATAD2 (ATPase family AAA domain containing 2)
- BARD1 (BRCA1 associated RING domain 1)
- BHLHE40 (basic helix-loop-helix family member e40)
- BNIP3 (BCL2 interacting protein 3)
- CALML3 (calmodulin like 3)
- CBX5 (chromobox 5)
- CCNE2 (cyclin E2)
- CCNF (cyclin F)
- CDC6 (cell division cycle 6)
- CDC7 (cell division cycle 7)
- CDK2 (cyclin dependent kinase 2)
- CHST2 (carbohydrate sulfotransferase 2)
- CRLF1 (cytokine receptor like factor 1)
- CSRP2 (cysteine and glycine rich protein 2)
- DBF4 (DBF4-CDC7 kinase regulatory subunit)
- DBI (diazepam binding inhibitor, acyl-CoA binding protein)
- DDIT4 (DNA damage inducible transcript 4)
- DTL (denticleless E3 ubiquitin protein ligase adapter)
- EIF5A (eukaryotic translation initiation factor 5A)
- FADS1 (fatty acid desaturase 1)
- FADS2 (fatty acid desaturase 2)
- FANCI (FA complementation group I)
- FBXO5 (F-box protein 5)
- FEN1 (flap structure-specific endonuclease 1)
- FGL2 (fibrinogen like 2)
- FKBP14 (FKBP prolyl isomerase 14)
- GBP1 (guanylate binding protein 1)
- GINS1 (GINS complex subunit 1)
- GINS2 (GINS complex subunit 2)
- GTSE1 (G2 and S-phase expressed 1)
- HAT1 (histone acetyltransferase 1)
- HELLS (helicase, lymphoid specific)
- HK2 (hexokinase 2)
- HSPA14 (heat shock protein family A (Hsp70) member 14)
- ICMT (isoprenylcysteine carboxyl methyltransferase)
- IGFBP5 (insulin like growth factor binding protein 5)
- INSIG1 (insulin induced gene 1)
- KIF18B (kinesin family member 18B)
- LMNB1 (lamin B1)
- LMNB2 (lamin B2)
- LRP4 (LDL receptor related protein 4)
- LTF (lactotransferrin)
- MAFB (MAF bZIP transcription factor B)
- MCM10 (minichromosome maintenance 10 replication initiation factor)
- MCM3 (minichromosome maintenance complex component 3)
- MCM4 (minichromosome maintenance complex component 4)
- MCM6 (minichromosome maintenance complex component 6)
- MICB (MHC class I polypeptide-related sequence B)
- MYCBP (MYC binding protein)
- NCBP1 (nuclear cap binding protein subunit 1)
- NFATC3 (nuclear factor of activated T cells 3)
- OPN3 (opsin 3)
- PCNA (proliferating cell nuclear antigen)
- PFKFB3 (6-phosphofructo-2-kinase/fructose-2,6-biphosphatase 3)
- PGK1 (phosphoglycerate kinase 1)
- PIK3R1 (phosphoinositide-3-kinase regulatory subunit 1)
- PKIA (cAMP-dependent protein kinase inhibitor alpha)
- PLOD2 (procollagen-lysine,2-oxoglutarate 5-dioxygenase 2)
- POLR3K (RNA polymerase III subunit K)
- PPP1R3C (protein phosphatase 1 regulatory subunit 3C)
- PRKD3 (protein kinase D3)
- PRR15L (proline rich 15 like)
- PSMD14 (proteasome 26S subunit, non-ATPase 14)
- RFC3 (replication factor C subunit 3)
- RFC5 (replication factor C subunit 5)
- RIOX2 (ribosomal oxygenase 2)
- RRM2 (ribonucleotide reductase regulatory subunit M2)
- S100A9 (S100 calcium binding protein A9)
- SACS (sacsin molecular chaperone)
- SCARB1 (scavenger receptor class B member 1)
- SCD (stearoyl-CoA desaturase)
- SDF2L1 (stromal cell derived factor 2 like 1)
- SESN1 (sestrin 1)
- SKP2 (S-phase kinase associated protein 2)
- SLC16A3 (solute carrier family 16 member 3)
- SMC2 (structural maintenance of chromosomes 2)
- SPAG4 (sperm associated antigen 4)
- SPC25 (SPC25 component of NDC80 kinetochore complex)
- STRA13
- TIMELESS (timeless circadian regulator)
- TMPO (thymopoietin)
- TNC (tenascin C)
- TUBG1 (tubulin gamma 1)
- TYMS (thymidylate synthetase)
- USP14 (ubiquitin specific peptidase 14)
- VRK1 (VRK serine/threonine kinase 1)
- WNT5A (Wnt family member 5A)
- ZWINT (ZW10 interacting kinetochore protein)
